Organism: Homo sapiens
Source: Harmonizome dataset CM4AI KOLF21J CRISPRi Gene Perturbation Atlas
Set type: gene perturbation
Association: gene-gene perturbation associations by differential expression of gene A following perturbation of gene B
Measurement: gene expression by RNA-seq

Increased expression (235):
OR2A2 CTRC SPINK4 TXNDC2 EPS8L3 TSGA13 ZNF662 PCDHB6 PCDHB1 MILR1 WNT3A SACK1A SLC6A3 TNFRSF13B ELAVL4 PRKAG3 LBHD1 FAM3D USH1G PLVAP PIGZ SRL SIX3 RNF17 HES3
UNC13C PTGER1 GMFG PSCA C8orf74 SPINK13 NAA11 PRDM12 RPEL1 ACY3 LVRN SFTPB HAS1 MGAM IL5RA GSTM5 KCNJ1 DSG3 SLC22A13 C6orf52 SIGLEC9 TUBB8 GYPB GFI1 EVPL
CAPN14 LOC107986837 ZNF726 PROP1 CAPN9 CCER2 PNLIPRP2 VN1R1 STMN4 FMO1 NEURL3 TMEM40 GIPC3 ERVW-1 VSIR CATSPERH SPATA31G1 CPNE8-AS1 CIBAR2 STPG3 NFILZ VXN TAFA3 CALHM5 GMCL2
RASD1 OR51M1 IL6 OR51B5 CKM CHRD LCAT PANX3 CLDN2 CCDC13 PTPRH GGT6 TLR1 CDSN CCR9 ABCA9 CNTN6 ASIC4 COX8C HAL IL1R1 VCX3A VCX3B CACNG2 S100G
OASL ALOXE3 MUC5AC CASS4 ZP2 CALR3 CFI PCDHGB4 PCDHGB1 MAGEA2B SULT1E1 GDPD3 DND1 PIK3C2G PLGLB1 NOBOX TECRL CARD6 CTSF GRIN1 KCNK3 SHOX2 DSC1 RTBDN C20orf144
IL1A SERINC4 HKDC1 CD244 PCDHGA7 ASTL CXCR4 MUC7 OXGR1 DYDC1 LYG1 KLHL1 AQP7 HHATL CLRN2 ROM1 LAMP3 C22orf23 ANKRD30A ANXA1 SHBG ETV3L CEACAM20 GBX2 PCDHGA12
POPDC2 ASCL2 NRGN PTGFR TTC24 CD34 WFDC11 CD3E SLC17A3 OR14A16 HES2 GAS2L2 TRPM8 FUT3 DDX53 FOXP3 FAM161B CLEC18B TMEM156 ALLC CASQ1 C1orf105 GPR142 MFSD6L DCST2
RTL5 GSTM4 TANGO6 CEP85L PABPC4L HID1 ZNF140 DBNDD1 ERAP1 PALM2AKAP2 RFWD3 SLC12A5 ZBTB4 EI24 UBOX5 HSPA4L MEPE FBXL22 ANKRD62 PPP2CB BTK KLHL41 STK38L ETV2 ANGEL2
GHITM ZNF415 EFR3B SCARB2 CCDC6 DENND11 TRIM16 RPS6KB1 TEX30 ZNF74 ZNF568 POLRMT RAMAC AFG2B DOK3 TSLIG3A NGB GFRA3 GOLM2 TEAD1 SLC27A4 KCNQ2 PWWP3B OR3A2 SCAND3
ROR1 HEATR1 MRPL27 ZMYM2 DNMBP METTL9 CFAP57 PKP2 SRSF2 UQCRFS1

Decreased expression (101):
NT5E, RGPD5, TEX38, FAM86B2, IFIH1, FOSB, SERPIND1, OTOA, FETUB, TNFSF13, RGS22, ARSA, RAB24, TMEM217, CHRNB4, PRR22, RPL3L, PFKFB1, TRPV2, WNT9B, FGF18, MINDY4B, MYL7, GPR87, CHCT1,
SMPD3, DNAJC5B, VWA3A, STRC, ACOT1, NKX3-1, NPPC, DPF3, SLC35D3, HTR1A, CHST1, BCL6B, MXRA8, METTL1, HNRNPU, CDK15, BEND5, SPMIP4, DPY19L2, SPESP1, PPP1R3D, KLF9, SPTSSA, PWWP2A, GPR157,
TBCK, PFKL, WDR45, SEC11A, INKA1, HGF, TGFB3, PAIP2, SLCO3A1, BMP1, AKR1E2, UFSP1, IRF7, EIF3K, UFM1, NOL4, SELENOH, HPD, MUTYH, DOT1L, WDR54, PCDHGA1, ECT2L, PIH1D2, HRC,
NOXRED1, BTBD17, TBCCD1, SSR3, FECH, FABP5, CD63, CDK19, VWA1, OSTM1, SRP14, MCL1, MIER3, PDZD2, UTP3, PRIM1, LARP4, ASB6, HACD4, LAMTOR1, ASF1A, TMEM25, PSMB6, BMPER, PPP1R35,
FGFR1

Gene set: GPR3
G protein-coupled receptor 3. This gene is a member of the G protein-coupled receptor family and is found in the cell membrane. G protein-coupled receptors, characterized by a seven transmembrane domain motif, are involved in translating outside signals into G protein mediated intracellular effects. The encoded protein activates adenylate cyclase and modulates amyloid-beta production in a mouse model, suggesting that it may play a role in Alzheimer's disease. [provided by RefSeq, Oct 2012] (NCBI Entrez Gene Database, 2827)
